Organism: Homo sapiens
Source: Enrichr library LINCS L1000 Chem Pert Consensus Sigs
Set type: genes differentially expressed after treatment with a drug or compound
Resource: https://maayanlab.cloud/sigcom-lincs/#/Download

Up-regulated or higher (244):
IL1R2 VEGFA ANPEP RUNX3 ASPM PDIA4 CD69 CXCL3 AGTR1 ASTN2 TARP GLB1L2 KIF23 EGLN3 P3H2 PTGS2 G0S2 CPT1A CD40 GSTA1 SCRIB UCHL1 TCP1 ALG3 TTK
HAUS2 LONP2 TEX10 TBC1D16 CXCL8 CP SCD ITGA5 CXCL5 ACAA2 ZDHHC13 PLCB4 AKR1C1 CARM1 IARS2 DEGS1 FA2H TBL1XR1 KIAA0930 SLC7A11 HSPA1A TCF7 FADS1 CKS2 COXFA4L2
ZNF160 BIN1 COCH CHAC1 MIPEP HOXC6 MAFB XK NFATC3 ODC1 NMU OXA1L TIMM17B ROBO1 FKBP4 AGPAT5 CORO2A ACSL1 SCGB1D2 IER5 AKR1C2 ACAA1 HOXD1 TNFAIP6 ADGRG2
FGB XPO6 IRAK1 HEPH LRP12 NPTX2 ETFB RTN1 GABRE CEACAM5 PAX5 CCL4 HEATR1 IFRD2 JUP HSPD1 BOP1 BCAT1 UBE2S ENDOD1 NETO2 OPHN1 AUTS2 DSC3 AP1G1
CTSZ IPO13 TSPAN8 KLRF1 HSPA9 HBB PCNA CLEC4A ACTA2 CFDP1 CLEC2B ARNT2 HSPE1 PIR NTS CYBA LBH ZNF721 FCER1A SELENOP FCGR2B CXCL1 HOXB7 STT3A CASP2
STATH RXYLT1 TGFBI ANXA3 STEAP1 NKX3-1 GSR AOC1 CYTL1 CCT3 XYLT1 CCL13 CDC42SE1 NUTF2 GCNT3 MAGEA3 CFTR NKX2-2 MMP10 EIF5A SLC16A1 PIP TBCA HSPH1 PSMD7
POGLUT2 HMMR SLC1A1 CDC20 SLC22A5 CEACAM6 FBXW12 TGFB1 CYP4B1 CD209 CITED2 SDC3 PPIB RARRES1 ABCC4 TMSB15A CCNB1 FTH1 DHX30 STXBP6 FBN2 PRTN3 PAN2 C1QB EIF4G2
KLRK1 TMPRSS4 RIN3 HSPA2 APRT AOPEP PGAP2 PTH2R HSPA8 HSPA5 PLCB1 PIGP RNF144A CD1E PDZD8 CAV2 OXTR ANP32B FCGR3B UST CYC1 PRKCB SP2 DYNC1LI2 CBR3
THBS4 PKP1 ATP8B1 XCL1 MUC16 TRIM14 NDRG1 NR4A2 JMJD6 FSCN1 FBXO11 VPS13A TWIST1 KMT2A PUF60 PRPF4 ABCG1 LYZ COL1A2 LSM5 SLC18A2 TUBB3 GALNT12 SCGB2A1 IDO1
FZD10 HSPA6 MYOM2 FOXO1 DGAT1 SPIN1 COL6A2 KIF20A SMAD2 WT1 CYFIP2 KIF14 DUSP2 RAMP1 HSPB1 CCT2 SEC61B ABHD6 CDH17

Down-regulated or lower (247):
WEE1, DUOX2, LMO4, PHACTR2, VAMP8, STXBP2, CENPU, GEM, VAMP7, AGT, ERGIC2, CD36, ACYP2, SFXN3, DCN, PIH1D1, ABLIM1, COG5, TRAPPC3, DNAJA3, IL6ST, RSAD2, CHST15, LPIN1, INPP4B,
TACSTD2, ARHGEF9, ZFP36L2, CAPG, ENO2, NR2F2, LGALS1, RXRA, ADGRG6, ANK3, IFIT3, MEF2C, C1R, MED21, DLST, SPTSSA, STK38L, PLAT, ADAMTS5, PEA15, ADAMTS1, SPINK2, IFI44, LYST, ARHGAP29,
PRKCZ, LTBP1, GABRA1, FGFR3, DNAJC6, RUNX1, IGFBP3, OSBPL8, TPM4, COG2, SCRG1, TPPP3, CXCL14, WWTR1, BST2, WASHC4, SSR4, EPHA3, ID1, PPL, CHST2, CD9, OBSL1, HAMP, ALDH3A2,
ISG15, CTSK, NOTCH2, BMP4, RAD23B, NEBL, CXCL10, PPP1R3C, MXRA5, F2R, TNFSF10, TSPAN5, PALLD, FEZ1, XAF1, ECHDC2, FXYD3, SMYD3, MX2, ROCK2, ESR1, SPRED2, COL9A3, LAMP2, DEPP1,
MYH10, ARHGEF3, SIAH2, PDE1A, IFI44L, FXYD6, CLDND1, PLAU, COPS7A, CASP1, SNAP25, LGALS3, CHN2, SORT1, ARHGDIB, PLSCR4, CCDC47, SST, RAB33A, ELK3, MX1, BCL6, CFH, SDC2, CLU,
NPC2, PEG10, GSTM3, CDK1, MOSPD1, VSNL1, OLFML2A, PIP5K1A, MAMLD1, IKBKE, SERPINF1, PDLIM3, ID4, PKIG, CTSH, RETREG1, ATP5MF, UTRN, CNN3, PMP22, ST3GAL5, MICAL2, FOXC1, MAP7, ATN1,
NUAK1, SNX10, C2CD5, SORBS2, SSBP2, NR2F1, FBP1, MMP7, EMP2, IFI27, RNF146, PBX3, JCHAIN, TMEM165, HLF, IDS, IGFBP5, ATF3, MNAT1, STAT3, PCLAF, SPINK1, PTGDS, AHCYL1, MAOB,
PLBD1, DNM1L, GATM, PLAAT4, LTA4H, PTPRD, KRT7, C3, HLA-DRA, APOC2, NAV3, MTCL1, MTMR11, DPYD, MTMR1, RHOB, ATXN1, RCAN2, GCHFR, ANXA5, HOPX, IFIT1, ASPN, ID3, CD302,
NUPR1, VCL, MFAP4, GNAS, AHR, TNS3, HERC5, FRY, CRIP2, RASGRP1, LRRC17, LUM, CCP110, SFRP4, ZNF185, PITPNC1, BTG2, ELOB, GUCY1A1, CAP2, SLC5A6, MAN1C1, KRT8, MFGE8, MYL6B,
FABP7, XPO7, SERPINI1, MID1, SERPINA3, EFHD1, F12, MGP, GPRC5A, ZEB1, AGR2, CALD1, UQCRH, PLS3, ADGRE1, MYOF, RGS2, CCN1, IFI6, MDFIC, THBS1, PDGFRA

Gene set: Hypoestoxide
